BRD-K05208441
Homo sapiens, Harmonizome dataset LINCS L1000 CMAP Chemical Perturbation Consensus Signatures

Set type: small molecule perturbation
Association: gene-small molecule associations by differential expression of gene following small molecule perturbation
Measurement: gene expression by L1000 assay

Increased expression (5):
NR3C1, CASP10, COQ8A, IDE, ID4

Decreased expression (7):
PSIP1, TLR4, TUBB6, LSM5, CCNB2, ZNF749, PFKL
